# A549 SORAFENIB TOSYLATE 1ΜM 24H

Organism: Homo sapiens
Source: Enrichr library Sciplex Drug Perturbation Signatures 2025
Set type: genes differentially expressed after treatment with a drug or compound
Resource: https://jaspar.elixir.no/

Up-regulated or higher (500):
AAGAB, AAK1, ABTB3, ACACA, ACAD10, ACADVL, ACIN1, ACSL3, ACTN4, ADGRG6, AGFG1, AGO2, AHCTF1, AKAP11, AKR1B1, AKR1B10, AKR1C2, AKR1C3, ALDH3A1, ANAPC11, ANKRD11, ANXA1, AOPEP, AP2A2, AREL1,
ARF1, ARHGAP11B, ARHGAP12, ARID1B, ARID4A, ARRB1, ASAP1, ASAP2, ASCC1, ASH1L, ATOX1, ATP1B1, ATP2B1, ATRX, AUP1, AXIN1, BCAS4, BCL2L1, BICD1, BIRC6, BRCA1, BRCA2, BRIP1, BUD23, CACNA2D1,
CACNG8, CADPS2, CALCOCO1, CASK, CAVIN1, CBL, CBX5, CCDC138, CCNT2, CCNY, CCT7, CD151, CD63, CD81, CDC42EP4, CDK4, CDR2, CEACAM19, CEMIP, CENPF, CENPP, CEP192, CEP350, CFAP44, CHST11,
CLASP1, CLEC16A, CLSTN3, CMIP, CNKSR3, CNNM3, COASY, CPSF7, CREBBP, CRLF3, CRY1, CSE1L, CSGALNACT1, CSPP1, CST3, CTBP2, CTDSPL, CUEDC1, CYP24A1, DCBLD2, DCLRE1C, DDX11, DDX46, DENND5B, DHCR7,
DHRS7B, DIAPH1, DIAPH2, DLGAP3, DMWD, DNAJC1, DNM1, DOCK10, DST, EGFR, EGLN1, EHD2, EIF4G1, EIF4G3, EML6, EMP3, ENO1, EPN2, EREG, ERH, EVA1C, EVC, EXOC4, EXOC6B, EXOSC1,
EYA4, FADS2, FANCA, FANCI, FASN, FAU, FBXO17, FDPS, FLNB, FLOT2, FNBP1L, FOXK2, FRMD5, FXYD5, FZR1, GAB2, GALNT2, GAPDH, GART, GATAD2B, GCN1, GIGYF2, GLG1, GLI2, GNA11,
GNA12, GNAI1, GNAQ, GNB1, GNB5, GNG12, GPAT3, GPC1, GPR39, GPRC5A, GRAMD1B, GRB2, GRIN2B, GSK3B, GSTCD, GSTO1, GTF3C1, GTSE1, HACD3, HDAC3, HDAC4, HDAC8, HECW1, HERC4, HMGA1,
HMMR, HNRNPA2B1, HNRNPD, HOMER1, HSD17B12, HSF1, HSPD1, HUWE1, IER3, IGF1R, IGF2BP1, IGFBP4, IKBKB, INVS, ITGB5, ITSN2, KAT6A, KCTD9, KDELR2, KDM2A, KIAA0586, KIF14, KIF3C, KIF4A, KNTC1,
KRT8, KRT81, LAMA5, LAMB1, LARGE1, LARP4, LARP4B, LBR, LCLAT1, LDHA, LDHB, LHFPL2, LIMS1, LIN28B, LIN52, LIN9, LRCH1, LRIF1, LRP12, LRRFIP1, LSG1, LYRM4, MACROD1, MAML2, MAML3,
MAP2K1, MAP2K5, MAP3K5, MAP4, MAP7D1, MARCHF7, MARK3, MBD4, MBNL1, MBOAT7, MCM3AP, MCM8, MDM4, METTL15, MFSD12, MGME1, MIS18BP1, MORC4, MPG, MRPL12, MRPL30, MRPS27, MRTFA, MSH6, MTMR1,
MTR, MTUS1, MUC13, MYBL2, MYEOV, MYO18A, MYO19, MYO1E, MYOF, MZT2B, NARS2, NAT8, NBAS, NCAPG2, NCOA3, NCOA6, NCOR2, NDUFB9, NEDD4L, NEIL3, NHSL1, NIPA1, NOTCH3, NPAS2, NPEPPS,
NPRL3, NR6A1, NRCAM, NRDC, NRG1, NRP1, NSMCE1, NSMCE2, NUCKS1, NUP155, NUP205, NUP214, NUP62, NVL, OAZ1, ORMDL2, OSBPL3, PACS1, PALLD, PBX1, PBX3, PCDHB11, PCDHB16, PCNX1, PCSK6,
PCYOX1, PDCD7, PDE1C, PDE7B, PDHX, PDIA5, PFN1, PHF14, PHF20, PHF8, PI4KA, PIAS1, PKM, PKP4, PLCE1, PLIN4, PLOD1, PLOD2, PLSCR1, PMEPA1, PNISR, POLA1, POLE, POLR2L, POLR3A,
PPFIA1, PPP3CA, PPP3CB, PPP4R3B, PPP6R3, PRAG1, PRIM2, PRKCA, PRKD2, PRRC2C, PSMB7, PSMC4, PSPC1, PTDSS1, PTGES2, PTRH2, QKI, RAB10, RABGAP1, RAD51B, RALGAPA1, RALGPS2, RAN, RAP1GAP2, RAPGEF1,
RBL1, RBM15, RDH10, RFC3, RFX7, RGS20, RHBDD2, RHOC, RICTOR, RNASE12, RNASEH1, RNASEK, RNF216, RNF43, RNFT2, ROBO1, ROCK2, RORA, RPGRIP1L, RPS6KA3, RPS6KB1, RTN3, RTN4, S100A4, S100A6,
SAFB2, SATB2, SBNO1, SCAMP3, SCAMP4, SCFD2, SCLT1, SEMA3C, SEPTIN9, SERPINE1, SETD5, SETD7, SH3PXD2A, SIDT1, SIL1, SIPA1L3, SLC11A2, SLC35B4, SLC35F3, SLC38A2, SLC38A7, SLC5A11, SLC6A6, SLC7A5, SMAD3,
SMC4, SMG6, SMOX, SMYD3, SNRPA, SNW1, SON, SPOP, SPPL3, SPTBN1, SREBF1, SRGAP2, SRSF11, SRSF7, SSH2, SSR2, ST3GAL5, STK4, STOM, STX8, STXBP4, SUCLG1, SYNJ2, SYT1, TAF1D,
TAF3, TAGLN2, TANC1, TBC1D16, TBC1D5, TBC1D8, TBL1XR1, TCF20, TCF7L2, TCTN3, TDRD3, TEAD4, TFDP2, TGFB1, TMED10, TMEM160, TMEM41B, TMPRSS4, TMTC2, TNFRSF1A, TNRC18, TNS3, TOP2A, TOP2B, TPD52L1,
TRIM28, TRIM56, TSPAN3, TSR3, TUBA1C, TULP4, TYW1, UBA2, UBASH3B, UBB, UBE2D3, UBE2N, UBE2R2, UBL4A, UBXN4, UPF3A, UQCC2, UQCR11, UQCRC1, USP22, USP32, USP54, VCP, VGLL4, VKORC1L1,
VPS72, WASL, WDHD1, WDR62, WNT7B, WWC1, XPO7, XPR1, XRCC2, XXYLT1, YAP1, YARS1, YTHDC2, YWHAB, YWHAG, ZBTB38, ZBTB44, ZBTB7A, ZC3H3, ZFHX3, ZNF267, ZNF367, ZNF37A, ZNF638, ZRANB3

Down-regulated or lower (500):
SGMS1, MAP3K20, ATOSA, SPAG9, FBXW8, WDR72, UNKL, RPN1, DPY19L3, DHFR, SIAH2, SMG1, NEB, CCDC97, KATNBL1, HSD17B14, MCU, ICE2, USP8, ECE1, GPC6, ETNK1, CAMK1D, FAM174B, HSP90AA1,
DHX29, DAG1, FCHSD2, SLC41A2, DIS3, CLMN, ATXN7L1, BICC1, TAF1B, NOP56, IMMT, SMARCA1, PABPC1, ADIPOR2, UHRF2, BCR, TBX18, RBM39, ALDH3B1, EXOC6, FOXN3, TMED3, VMP1, NBEA, KDM5A,
REEP5, SND1, RHPN2, BCAS3, PGRMC1, TPM4, MIDEAS, PHKA2, NFAT5, CD44, SH2D4A, SPECC1, KAT6B, ZKSCAN1, VCAN, EIF3A, FUS, NRAS, GSR, TM4SF20, NR2C1, TP63, BCL11B, GLE1, SCFD1,
CDK12, SLC3A2, TMOD3, CAPZA1, SLC30A6, PIR, MLEC, RPS16, MYH9, GTF2H1, HDGFL3, SRRM1, HOMER2, NOVA1, ARHGAP24, PLA2G4A, MTCL1, PATJ, SIK2, RPS18, IRS2, SOS1, SUCLG2, EPB41, KDM5B,
IGF2R, ASPH, PLCB1, METTL16, RPN2, UBR5, BCLAF1, NUP153, PARD3B, TRIM37, GOLGA4, FAM107B, FAF2, RAP1B, ARHGEF28, LPGAT1, ACTN1, HNRNPC, ANXA2, FARP2, CMC1, WNK1, CPT1A, CACNA1D, NAMPT,
MSRA, ZFAND6, SSH1, RNF19A, TMEM245, UBR1, ANKRD23, ABI1, FGD4, MRPL13, ENOSF1, SHTN1, WDR43, GCC2, TPT1, TP53, DYNC1H1, SCAF11, YEATS2, ACTR2, SPATS2L, BRAF, HSP90B1, SHANK2, RNASE3,
SEZ6L2, TCF12, DMXL1, PTK2, RBM33, RALY, MTF2, GMDS, AKIRIN1, ZNF652, PTPRA, RPS11, XPC, FNDC3A, RPS29, CCSER2, UBE2D2, DIP2A, AKT3, TRA2A, TFRC, NFKB1, MORF4L1, UBAP2, SHLD2,
CCT6A, TSEN2, FHIT, AHNAK2, NTRK3, DNA2, EML4, FBXO21, THSD7A, JMJD1C, RACK1, CTNNA1, CCND1, RPS20, SNX25, EIF2AK1, YWHAE, ABCC4, ANXA4, SPIRE1, ANKFY1, XPNPEP3, ILF3, ZSWIM7, EZR,
TARBP1, KIAA0319, CYSTM1, CLINT1, BAZ2B, POLK, STIM1, MVP, RPS2, RPL23, RPS17, BRWD1, MAP2K4, ASCC3, SLC22A3, ZSWIM6, ZMYM4, SCAMP2, NOD1, APBB2, AFF4, GRB10, TNRC6B, CEACAM1, ERBB3,
TMEM120B, PTBP3, PRTG, PPCDC, LITAF, CNTN1, TFPI, PRG2, ARHGDIA, DCTN2, ABCC2, PTPRM, RANBP17, MTCH2, ACVR1, IGF2BP3, EFNA5, CDC42BPA, EIF2A, KIF11, RPL10A, SRSF10, CALD1, CXADR, WDR41,
FYCO1, PTPRJ, AVPI1, GPRIN3, YWHAZ, ELF3, AKAP12, PHIP, MAP4K3, RAB1A, GNPDA1, BABAM2, AHNAK, DSG2, MAP3K21, RNASE1, CDC42BPB, MLXIP, BLVRB, ELMO1, PAPOLA, DNAJC13, ZNF292, RDH11, DNMT3A,
EGR1, FGB, RPLP1, MDM2, BPTF, ARL15, PCBP2, CA12, SKIL, LDLRAD4, PDE10A, DNAAF9, ANK3, FSTL4, TNFRSF10B, CP, PTGR1, SESTD1, RIOK3, FAM168B, SLC25A13, MLPH, CORIN, RBM6, SMARCC2,
ATXN1, CPPED1, FBXO28, DENND4A, CEACAM6, MYO6, ACBD3, UGGT1, CRK, PDE4D, VPS51, FBXL20, TACC1, ELL2, GULP1, ANXA13, VPS13C, R3HDM2, RBM14-RBM4, PRKD1, CKAP5, PDCD6IP, ATXN3, NEK9, KIFC3,
FER, CLU, ADAM17, CHD4, PIK3CB, SLC23A1, TCP11L1, PDLIM5, LMTK2, RPS6, INPP4B, SQSTM1, UTY, RMND5A, TET1, FRS2, SNTB2, IRF2BP2, PCDH9, DHX33, PDE7A, PRDX1, PDIA3, NLGN4Y, EPHX1,
TMEM156, CLIP2, CPEB4, PAPPA, GOLGB1, RAB31, ATP5F1C, MIA3, SYNE2, KIF3B, SMARCA2, PI4KB, ENAH, RPL13A, WDFY2, SNX1, TXNRD1, ABCC3, PPP2R2A, TJP1, PDXK, CEP290, RPS27L, AKAP13, PLAUR,
DOCK1, FTH1, KYNU, PHYKPL, NUCB1, SPG7, RBM23, LAMC1, LMNA, ITGB1, WWC3, GPCPD1, LSM14A, ARHGAP26, PIKFYVE, ARHGAP1, PLD3, CD55, ERCC1, ZBTB20, ERC1, BNIP3L, RSRP1, SLMAP, GIT2,
MGLL, AP2B1, SEPTIN6, CNNM1, SRFBP1, BSG, ASXL2, UBE2O, RAPH1, KCNT2, PLP2, SMAD2, BMS1, NRIP1, RPTOR, CALCOCO2, TRPC1, DSCAML1, FUBP3, MLLT3, CYCS, DENND1A, FTL, REL, DECR1,
CTSB, RPLP0, BMPR1B, ATRN, EFL1, CATSPERB, LRP10, APTX, PTPN12, SBF2, NTN4, EXT1, ST6GAL2, TRIM44, PPP4R3A, MUC5B, PAFAH1B2, HP1BP3, EML2, DOP1B, ARFGEF1, RPL15, ALDH1A1, SCD, RBMX,
NUMA1, CALM2, SPATA6L, FOXK1, ZNRF1, CNTNAP3B, NPTN, ARHGAP5, B4GALT1, UNC13B, PRPF3, SP3, PGRMC2, PDSS2, FN1, ARHGAP35, RPL28, ATP1B3, KATNIP, SENP6, CHD1, BICRAL, CHD9, PSD3, SCN9A,
SH3RF1, SYT17, OGA, AUTS2, RPS14, CD2AP, HIF1A, CFH, RARRES1, FILIP1, BCAS1, ZNF331, PMM2, SOX4, COL4A4, NAP1L1, VPS54, CCDC57, MSL2, EIF5B, DAPK1, SLC2A3, ANAPC16, SEC31A, TAOK3
